Set: Genes Down-Regulated In HD Grade 2 Markers In Human Frontal Lobe (HG-U133A) GSE3790
Species: Mus musculus
Database: Enrichr library HDSigDB Mouse 2021
Study: GSE3790
Set type: gene signatures collected for Huntington's disease research
Resource: https://www.hdinhd.org/

Genes (71):
Arpp19, Atp2b2, Atp6ap2, B3galnt1, Camkk2, Cirbp, Cntn1, Crh, Cyp26b1, Dhrs11, Dstn, Dusp6, Etv1, Fgf12, Foxp1, Gabrd, Gabrg2, Gad1, Gas7, Gdap1, Gls, Gmfb, Gnb5, Gucy1b1, Hspa8,
Ids, Itfg1, Itpr1, Kifap3, Laptm4b, Map2k4, Ncald, Nefl, Nrcam, Nrep, Nsg1, Nudt21, Pafah1b1, Pak1, Pcp4, Pcsk1, Peg3, Pgk1, Prepl, Prps1, Rab5a, Rab6a, Rasgrf1, Reep5, Rgs4,
Rnf14, Scamp1, Scg3, Sh3glb2, Sst, Synj1, Syt1, Tac1, Tmeff1, Tollip, Trim23, Ttc3, Tubb2a, Tubb2b, Tubb4b, Uqcrc2, Vamp1, Vdac1, Vsnl1, Ywhae, Ywhaz
